MMD
Homo sapiens, CM4AI KOLF21J CRISPRi Gene Perturbation Atlas, Harmonizome

Up-regulated genes (198):
RETNLB, XCR1, HLA-DQA1, BCAN, NPB, CASTOR2, AP5B1, CASP4, NDUFAF8, ITGAD, SLC66A2, APBA3, TBX3, VPS37C, BEND5, WFDC11, ZC3H11B, ARMH2, TBX20, CIMIP2C, TLR4, TMEM40, GCSAML, WDR1, HAUS5,
KRCC1, MFSD12, C8orf90, FXYD4, CX3CL1, SYK, FAN1, ZNF708, TMEM191B, TRIM77, MSX2, MMP13, GUCA1C, C4BPA, TMED6, LBX2, PRSS37, NOTCH2NLB, CFHR5, CALCA, GATA2, DUOXA1, SLC45A2, AOC1, MYO5C,
DRD2, LHX5, FAM90A12, STX11, EXOC1L, PDE1B, CLCA1, AIM2, MAK16, PLA1A, TAS2R50, CEACAM7, IL5, DMAC2L, ABCA8, NXNL1, MUCL1, CFAP157, WDFY4, NDUFB4, DUOX2, ASB9, MS4A1, SMR3B, NLRP14,
MUC13, SPG21, SMIM5, CREB3L3, HMGCL, ADAM2, PLPP3, ZNF746, REPS2, PSG8, ETFRF1, CXCR3, KCNE2, SLC39A12, LPAR5, TAF7, CACNG3, CRYGA, SPAG8, LOC730098, CABP7, DERPC, PBOV1, CYP2C19, CCDC42,
SPRR2A, RARRES2, RDH8, FOXJ1, COPS5, DEFB108B, BTBD16, FOLR2, OR9H1, SERPINB11, VTN, SSTR1, RAC2, THEM5, PANX3, HK3, TC2N, PDZD9, GABRA6, MRGPRG, ZC3H11D, MBOAT4, OR7C1, OTP, KLHL3,
TAP1, MTNAP1, APOBEC4, OR2A5, GPX3, GGACT, PRICKLE4, RAPSN, DBT, NUTM2B, PPBP, KLKB1, PAX9, GPR55, TMPRSS7, LY6G6C, ANGPTL8, HIGD2B, C20orf202, SIGLECL1, GOLGA8K, PLA2G12B, OR52E8, GPAT2, RGS22,
RSPO1, TMA7B, ULBP1, G6PC1, COL17A1, BPIFB4, CTRC, CD3E, OR4D9, NDST4, BFSP2, GGT6, HUS1B, CLIP4, KLF2, RPS15A, ADGRF4, TRIM42, SMIM39, CRYGB, MYO7A, PASK, KNG1, MSMO1, SPDYE4,
WEE2, ZNF99, LMOD2, TEX12, HSPB7, SPATA4, SLC11A1, CFAP206, BATF, POP4, KNSTRN, PLA2G3, PDCD1LG2, TRPM5, NECTIN4, GOLGA8T, TMEM114, PZP, TYRP1, CABCOCO1, TCHH, OLFM1, HAMP
